# LJP005 A549 24H-WH-4-025-10

Organism: Homo sapiens
Source: Enrichr library LINCS L1000 Chem Pert
Set type: genes differentially expressed after treatment with a drug or compound
Resource: https://clue.io/

Up-regulated or higher (134):
- TM7SF2 (transmembrane 7 superfamily member 2)
- VDAC1 (voltage dependent anion channel 1)
- SULT1A2 (sulfotransferase family 1A member 2)
- NSDHL (NAD(P) dependent 3-beta-hydroxysteroid dehydrogenase NSDHL)
- MSMO1 (methylsterol monooxygenase 1)
- SIDT2 (SID1 transmembrane family member 2)
- HMGCS1 (3-hydroxy-3-methylglutaryl-CoA synthase 1)
- MAGED2 (MAGE family member D2)
- PDGFC (platelet derived growth factor C)
- E2F2 (E2F transcription factor 2)
- CDH1 (cadherin 1)
- PYCARD (PYD and CARD domain containing)
- ORAI3 (ORAI calcium release-activated calcium modulator 3)
- SCGB2A2 (secretoglobin family 2A member 2)
- WIPI1 (WD repeat domain, phosphoinositide interacting 1)
- MPPED2 (metallophosphoesterase domain containing 2)
- ALDOC (aldolase, fructose-bisphosphate C)
- RNF128 (ring finger protein 128)
- PRUNE2 (prune homolog 2 with BCH domain)
- TIPARP (TCDD inducible poly(ADP-ribose) polymerase)
- SLC2A6 (solute carrier family 2 member 6)
- MTMR11 (myotubularin related protein 11)
- CCNG2 (cyclin G2)
- SCPEP1 (serine carboxypeptidase 1)
- DCUN1D4 (defective in cullin neddylation 1 domain containing 4)
- PERP (p53 apoptosis effector related to PMP22)
- RAP1GAP (RAP1 GTPase activating protein)
- SLC16A6 (solute carrier family 16 member 6)
- DIAPH2 (diaphanous related formin 2)
- SULT1A1 (sulfotransferase family 1A member 1)
- SMPDL3A (sphingomyelin phosphodiesterase acid like 3A)
- TSC22D1 (TSC22 domain family member 1)
- ATP6AP1 (ATPase H+ transporting accessory protein 1)
- CEACAM5 (CEA cell adhesion molecule 5)
- PBX1 (PBX homeobox 1)
- PCCA (propionyl-CoA carboxylase subunit alpha)
- SSR4 (signal sequence receptor subunit 4)
- ST6GALNAC2 (ST6 N-acetylgalactosaminide alpha-2,6-sialyltransferase 2)
- KIZ (kizuna centrosomal protein)
- STXBP1 (syntaxin binding protein 1)
- CTSD (cathepsin D)
- DHCR7 (7-dehydrocholesterol reductase)
- HPGD (15-hydroxyprostaglandin dehydrogenase)
- PSPH (phosphoserine phosphatase)
- TFF3 (trefoil factor 3)
- LPIN1 (lipin 1)
- VWA8 (von Willebrand factor A domain containing 8)
- CTSK (cathepsin K)
- CHRDL1 (chordin like 1)
- HNMT (histamine N-methyltransferase)
- TSC22D3 (TSC22 domain family member 3)
- FDPS (farnesyl diphosphate synthase)
- ISG15 (ISG15 ubiquitin like modifier)
- HEBP1 (heme binding protein 1)
- INSIG1 (insulin induced gene 1)
- PROM1 (prominin 1)
- SERPINA1 (serpin family A member 1)
- LGALS4 (galectin 4)
- CAPG (capping actin protein, gelsolin like)
- ALDH5A1 (aldehyde dehydrogenase 5 family member A1)
- AZGP1 (alpha-2-glycoprotein 1, zinc-binding)
- CRYBG1 (crystallin beta-gamma domain containing 1)
- VEGFA (vascular endothelial growth factor A)
- IFITM1 (interferon induced transmembrane protein 1)
- BNIP3L (BCL2 interacting protein 3 like)
- HEXB (hexosaminidase subunit beta)
- SC5D (sterol-C5-desaturase)
- LDLR (low density lipoprotein receptor)
- IGBP1 (immunoglobulin binding protein 1)
- SCGB2A1 (secretoglobin family 2A member 1)
- TRIB3 (tribbles pseudokinase 3)
- GPNMB (glycoprotein nmb)
- GRN (granulin precursor)
- NEU1 (neuraminidase 1)
- GSDME (gasdermin E)
- LGALS3BP (galectin 3 binding protein)
- IDI1 (isopentenyl-diphosphate delta isomerase 1)
- CFB (complement factor B)
- YPEL5 (yippee like 5)
- NUPR1 (nuclear protein 1, transcriptional regulator)
- SPP1 (secreted phosphoprotein 1)
- IDO1 (indoleamine 2,3-dioxygenase 1)
- GNPDA1 (glucosamine-6-phosphate deaminase 1)
- SCGB1D2 (secretoglobin family 1D member 2)
- EBP (EBP cholestenol delta-isomerase)
- ASAH1 (N-acylsphingosine amidohydrolase 1)
- ERG28 (ergosterol biosynthesis 28 homolog)
- SLC67A1 (solute carrier family 67 member 1)
- LAMA3 (laminin subunit alpha 3)
- LSS (lanosterol synthase)
- PNRC1 (proline rich nuclear receptor coactivator 1)
- TFF1 (trefoil factor 1)
- CES1 (carboxylesterase 1)
- SCNN1A (sodium channel epithelial 1 subunit alpha)
- ELOVL6 (ELOVL fatty acid elongase 6)
- TMEM135 (transmembrane protein 135)
- ADD3 (adducin 3)
- CYP51A1 (cytochrome P450 family 51 subfamily A member 1)
- GM2A (ganglioside GM2 activator)
- IDH1 (isocitrate dehydrogenase (NADP(+)) 1)
- SCD (stearoyl-CoA desaturase)
- TRAPPC6A (trafficking protein particle complex subunit 6A)
- ANXA4 (annexin A4)
- FXYD3 (FXYD domain containing ion transport regulator 3)
- MME (membrane metalloendopeptidase)
- TTC3 (tetratricopeptide repeat domain 3)
- PCMTD2 (protein-L-isoaspartate (D-aspartate) O-methyltransferase domain containing 2)
- PSAP (prosaposin)
- LGALS8 (galectin 8)
- QPRT (quinolinate phosphoribosyltransferase)
- SELENOP (selenoprotein P)
- TOX3 (TOX high mobility group box family member 3)
- CCNG1 (cyclin G1)
- EDNRA (endothelin receptor type A)
- ACAT2 (acetyl-CoA acetyltransferase 2)
- PEG3 (paternally expressed 3)
- SERINC5 (serine incorporator 5)
- TOM1L1 (target of myb1 like 1 membrane trafficking protein)
- TXNIP (thioredoxin interacting protein)
- WDR45 (WD repeat domain 45)
- FDFT1 (farnesyl-diphosphate farnesyltransferase 1)
- DDX17 (DEAD-box helicase 17)
- H2AC6 (H2A clustered histone 6)
- S100A14 (S100 calcium binding protein A14)
- ANPEP (alanyl aminopeptidase, membrane)
- SQLE (squalene epoxidase)
- CTSO (cathepsin O)
- FTH1 (ferritin heavy chain 1)
- DHCR24 (24-dehydrocholesterol reductase)
- MEIS1 (Meis homeobox 1)
- AOC1 (amine oxidase copper containing 1)
- EPCAM (epithelial cell adhesion molecule)
- HMGCR (3-hydroxy-3-methylglutaryl-CoA reductase)
- CAMK2N1 (calcium/calmodulin dependent protein kinase II inhibitor 1)

Down-regulated or lower (177):
PSMC3IP CDK1 MKI67 PLK4 MCM10 MYBL1 TACC3 MCM7 GINS2 TIPIN MAL STIL RRM1 NETO2 DKK1 MELK CDC42 DNAJC9 CA1 CCND3 STMN1 PRIM1 NUP107 DTL CDC20
CCND1 TSPYL5 TRIP13 CDH2 RRM2 MCM3 FEN1 GAL EZH2 CENPU GTSE1 MT2A RFC2 ORC6 AXL FABP5 CDC6 ARPP19 YKT6 PCLAF NR2F2 SPC25 NCAPG CENPE GINS1
MYCBP BUB1 SPDL1 SNRPA1 TPX2 MYBL2 ASF1B CDCA4 TMPO LPAR1 DNM1L ZWINT AURKA LTF LDHB CADM1 CNN3 MT1H SMC4 ARHGDIB SLN SRGN KIF14 MT1G CXCL8
HJURP CEP55 UBE2C MCM2 VRK1 SRM CTNNAL1 CDC45 CENPA CDCA3 ASPM ATAD2 RFC3 TFPI2 TTK BRCA1 HAT1 NCAPH NOP56 E2F8 LMNB2 GGH GOLT1B TUBB6 H2AX
ABCC5 RNASEH2A AURKB RGS4 RAD54L CCNA2 EMG1 IGL POLE2 MAD2L1 MT1X ECT2 TROAP COL3A1 KIF23 CENPN POLA2 CDCA8 CDC25A BIRC5 FBXO5 RFC5 RAD51 LOXL2 GPRC5A
KRT7 CSRP2 CHEK2 TUBG1 MT1HL1 PBK RAD51AP1 RFWD3 RFC4 TK1 CCL2 BLM TNC KIF20A HMMR CDK2 RACGAP1 MRTO4 ID1 NDC1 CCN1 MCM4 RANBP1 KIF11 ADM
CIT CSE1L CA2 SERPINE1 SHCBP1 FANCI TGM2 EFEMP1 DLC1 ELANE EXO1 MT1F DLGAP5 TOP2A CDKN3 SPARC CKS1B CCNF FOXM1 PMP22 RPA2 PRC1 ARHGAP29 DDX11 KIF18B
MCM5 OIP5
